Perturbed factor: ERN1 (DataSet_04_031)
Species: Homo sapiens
Database: KnockTF
Method: differential expression after knockdown or knockout of a transcription factor or cofactor; direction is not given

Most changed genes, in the source's order (500):
SCHIP1, LAMA2, RPH3A, DMC1, OTC, CSMD1, FMOD, RASGRP2, PHOSPHO1, GRIK5, FSTL5, WDR49, ITGAM, HOXC10, FGF2, PRKCB, LOC100132077, NAT2, XG, BCL2L10, SHROOM3, TNNT3, SLCO1B1, ATP4A, TSHZ3,
ADAMTS17, CEACAM22P, ASB16, FGFBP2, NOS2, ABI3BP, ADAM2, CD300A, ARSJ, GUCY2C, EPHB3, NPR3, ATP8A2, INA, PRDM8, GRHL3, HLA-DQB1, FAM162B, AQP12B, CC2D2B, GAST, TCF24, RLBP1, EPHB6, USH1G,
TSPOAP1, CRISPLD1, FAIM2, KCNQ5, OBSCN, SPINK4, GLRB, HTN1, MDFIC, NRSN1, CXCL1, SGSM1, BLNK, NTS, CCNB3, AGBL4, CD82, TGFB2, IYD, PACRG, ADORA1, MED12L, TDRD12, BACH2, SEZ6,
SLC26A4, CPM, MAG, WFIKKN2, AQP9, RHOV, FLNC, SLC34A1, NPL, CCN3, TEX12, PARP8, SLC16A14, IHH, MAMDC2, BTNL9, ANKRD33, HPSE, HUS1B, ITGBL1, GPR20, PLXNA4, SULT1C5P, MGC27382, LCE1E,
UGT1A3, CD52, ADH1A, CCDC74B, GREB1L, CLCNKA, RMRP, GFAP, MEIOC, MAGEA2, PCDH19, TCEAL3, TYRP1, PTPRD, ANKK1, SLC26A9, MAF, HES7, PBX1, PSG4, MEP1A, PRR5L, REN, CTSF, ATP8B5P,
ELAVL3, VGLL3, CCDC87, CAV2, TMCC3, MAP2, ADORA3, CPNE9, MYH15, NXF3, PTGES, SAMSN1, FAM151A, KIF6, TMEM266, PKIA, TMPRSS11B, NAP1L2, ECT2L, PPP2R3A, FADS6, CYRIA, HLA-DOA, ZCCHC12, TNFSF12-TNFSF13,
FAM194C, FBN2, FGF18, GALNT9, CEND1, NCALD, NRGN, CAPN8, SOHLH1, OR2B6, PAK6, LZTS1, NTN1, GUCY2F, PRPH2, GPR68, TP53AIP1, PTPRB, CALHM2, ARHGAP24, FSIP1, DACT1, TXNDC2, LGI3, CYP4F22,
CBY2, PNPLA1, C2CD4C, ASCL2, C2orf78, DCHS2, RPA4, ZNF702P, LOC100133920, HPGD, DNAAF11, CLDN16, CBFA2T3, CHRM4, ZNF229, LRRC70, GSTA2, CFAP100, FHL1, PRKCH, TNFSF13B, CGB7, CPEB1, FLJ42393, SSTR3,
MUC5B, DPYSL3, NTN3, TBC1D26, IL5, SCGB1D2, CRISPLD2, ARHGEF4, LIMCH1, KRT31, RBP2, IL36R, TEX14, MAP7, CNDP1, ELMO1, KLHL33, OR2H1, LOC344967, TTC41P, ROBO4, PDE6B, PLCB2, KDM4C, SLC45A1,
CDYL2, TMEM158, IFT27, CLMB, EGR1, CTNNA2, TMEM82, LTC4S, TNFRSF1B, PDZD4, ATRNL1, ATP6V0D2, HEYL, OVOL1, S100A9, IL33R, TUSC3, LOC400685, ADCY3, UGT1A6, NEURL3, PECAM1, CYP2C8, HOXD4, S1PR5,
C5orf47, PCDHA11, MMP25, ADAM28, NOX4, GABRR2, TLX2, HSPA12B, THSD1, ACOT12, STPG3, CFHR1, USP44, MAP6D1, KLHL32, B3GNT4, SEMA3C, PCDHGA2, KRT37, ACVR1C, DDX60, TRIM55, ACE, EGR3, KIF1A,
EFCAB10, ATP6V0A4, GCM1, DENND2A, HEPHL1, HLA-G, RASL10A, ADAMTS16, ZNF890P, NKG7, CELA3A, C1orf54, DOK7, TNF, TICAM2, CAMK2B, P2RX1, LINC03040, CDO1, CHRDL2, FAM66C, LOC100289473, SLC45A2, SLC13A4, BHMT,
PCDHB4, IL17B, PDE2A, LRAT, AQP4, PAG1, C4orf36, FABP6, MSMP, HMGCS2, RASGEF1A, TBC1D30, LBP, SLC25A18, OCLM, APBB3, UPP2, SNAI2, HOXC8, CALCRL, DHRS9, LAMP3, LIPE, LRP2, SEMA5B,
NID2, SLC7A8, TLL2, HRH3, CELF4, GPR50, ARHGEF10, RAB34, FAM149A, GLI1, VDR, HOXC13, DACH2, RFPL2, PLVAP, COL5A1, ENAM, ANGPTL3, ADAM20, MYCN, PDGFRA, SLCO5A1, OSBPL1A, RASGEF1C, CYP39A1,
PCDH15, LYZL2, ANO4, GUCY1A2, ADAMTSL3, CLSTN2, PTGER1, MATN1, COL6A3, CTLA4, TGM4, ANKRD55, HDX, SERPINA12, WDR88, MAP1A, TRANK1, COL3A1, RSPH10B2, CALML6, FUT9, NCKAP5, CALHM1, H1-6, ZSCAN5B,
FAM177B, PAX9, LCN8, PCDHA8, MEG3, FAM95B1, TNFRSF13B, PCDHGA9, A1BG-AS1, FLJ16779, RDM1, KRT12, LIAT1, SRPK3, NOSTRIN, DSC3, PDIA2, CLUL1, IZUMO1, SIGLEC14, ZNF423, LAG3, SCUBE2, SLCO1B3, MAFB,
DNAJB9, CEBPE, DYRK3, PSORS1C1, NAV3, MYLK3, DNMT3L, TG, SLC5A10, DGCR5, FERMT3, ADAMTS1, IKZF2, SEPTIN3, DPYS, GPC5, LOC100294362, WFDC3, NKX2-5, MAPK15, IPCEF1, RSPH4A, AGRP, RNF180, KLHDC1,
CNGA1, SLC1A3, AQP10, PIP5KL1, FOS, CD81, CPNE5, ABCA6, ALPL, FAM170A, WT1, DNAAF19, CPA5, GAS6, GALR2, FPGT-TNNI3K, F8, AGR2, TMEM92, SUGT1P3, SNORA22, ALOX5, F9, KCNQ4, CPXM2,
FLRT1, KLHDC7B, RAB39B, NAALADL2, ANKRD20A1, RIPPLY1, CTRB2, IL4I1, TUBAL3, BHLHE41, HTR1D, HIF3A, MYLK2, MSTN, GABRA2, GRM2, KCNH6, CNTD1, NKAIN2, ADH1C, TUBA4B, ELOVL3, PLA2G3, NRCAM, CTRB1,
DAO, PODNL1, GPR161, HRG, CCDC122, SLC26A7, ELFN1, UNC13A, DLEC1, CPNE6, GATA1, PITX3, OTOF, ENOX1, CTCFL, ANKRD6, HECW2, ZIC5, FAM171B, RBMS3, SLC17A4, B4GALNT2, KLHL38, CIITA, OR10Q1
